CPC006 HCC515 24H-hki-272-10.0
Homo sapiens, Enrichr library LINCS L1000 Chem Pert

Set type: genes differentially expressed after treatment with a drug or compound
Resource: https://clue.io/

Up-regulated or higher (54):
GNB5, WIPF2, BTF3P11, DNMT3L, ADA, POLD4, PTK2B, CLCNKB, AAGAB, BTBD2, COL19A1, C2CD5, CACNG5, CCR3, DCAF10, LMO4, AMZ2, CFLAR, FOXN1, BMP3, AMT, XK, KDM4B, CCDC25, CLCN7,
CDHR1, CEP97, NRF1, ARHGAP12, GAS7, ATP6V0E1, ALOX5AP, C2orf68, CHRDL1, GJB3, NOTCH1, CYP2W1, ASRGL1, TRIM13, KIF18B, APIP, MAIP1, PMM2, H4C1, EI24, GTSE1, AKR1C2, ABI2, COPZ2, LSM14A,
ERLIN1, RNPS1, ANP32E, JUN

Down-regulated or lower (151):
ABHD2, ACTB, ADAM5, ADCK2, ADCY1, ADGRA2, ADGRE3, ADRB2, AKR1B1, AKT1, ALAD, ALOX12, ALOX12B, ALOX5, ALX3, AMBRA1, AMD1, AMH, ANKHD1, ANKLE2, ANKRD12, ANO10, ANXA3, AP4S1, APAF1,
API5, APP, APPBP2, ARAP3, ARFGEF2, ARHGAP26, ARL1, ARMC8, ARMCX5, ARRB2, ARSB, ASIC2, ASNS, ASTN1, ATP8B4, AURKA, BACH1, BCL2, BCL6, BZW1, C7, C8orf44, CA4, CASK, CD47,
CDC16, CDC42EP3, CDH18, CDHR5, CDKL5, CDKN2D, CES3, CHD9, CHRNA4, CIAO3, CLTC, CNOT4, COA1, COL10A1, COL4A6, COL5A1, COMMD8, COX5B, CXCL1, DAXX, DBN1, DCAKD, DDOST, DDR1, DEGS1,
DENND5A, DUSP3, DYNC1H1, EED, EGFR, EID1, EIF4EBP1, FERMT2, FGFR2, FOLH1, FRAT1, FRAT2, FUBP1, FUT2, FXYD3, GABRG2, GAS7, GDF2, GFI1B, GMIP, GNA11, GNB3, GPATCH1, GPATCH3, GPLD1,
GPM6A, GPX7, GTF2A1, GUCY1A2, H2AC4, H2AC6, H2AC8, H2BC5, HAMP, HDAC6, HLA-DMA, HNRNPAB, HNRNPC, HOXC4, HPCA, IGFALS, IKBKE, IL1B, IPO9, KIF14, LDAH, LINC01565, LSR, MBTPS1, MFNG,
MRM2, MYDGF, NOLC1, PAFAH1B1, PHC1, PIP4K2B, PNMT, PPP1R13B, PTPRC, PUF60, RALA, RETREG2, RNF128, SACK1E, SLC37A4, SMNDC1, STAT5B, TFAP2A, TGFBR2, TIMM10B, TIMM17B, TNIP1, TRAM2, UBE3C, WASF3,
ZC2HC1C
